Set: PTK2B CPC001 HA1E 24H:BRD-K78692225-001-11-2:10
Species: Homo sapiens
Database: KEA3, L1000FWD kinase drug targets library
Content: genes that change under drugs that target the kinase (L1000)

Genes (435):
NUP98, BDNF, PRKAR2B, FADS3, MAN1A1, SLC25A6, TXNDC9, SPOCK2, ADGRL2, SFRP1, CSRP2, ABCA8, F5, INHBB, TCN1, ATP2B1, EDNRA, SGK1, FHL1, GINS3, MRPS16, LRRN3, UGT2A3, FGG, KRT16,
TRPS1, EIF2S3, PTEN, NETO2, CEACAM6, PSAP, ZNF91, PAK1, FGFR3, ERBIN, STT3A, PTPRC, NUAK1, PRKCH, IGFBP3, FZD2, CPM, SYT17, AKAP13, CYLD, CD320, SLA, GHITM, TCL1A, SOX9,
SPRY2, COL6A3, CRYAB, MYBL1, RPS4Y1, DOCK10, PTCH1, DUSP5, CYP3A5, ATXN1, TP53I3, GBP1, CHI3L2, LRP4, FKBP1B, TES, TPBG, LMNA, KLF6, THBS1, AHNAK, ID1, LGALS2, TOB2, PTGES,
STMN2, IL1R2, KIZ, HERC5, SYNE3, AQP3, GALC, AQP1, ST3GAL5, EFHD1, SPRED2, ST18, C3, CLIC2, COL5A2, PAX5, CXCL9, MARCKSL1, MAGEA3, SELENBP1, SLC7A11, TESC, SHCBP1, CELF2, PTBP2,
COL10A1, HLTF, ITGB1BP1, UGT2B28, MAL, NT5DC2, MEIS1, BHLHE41, MAP1B, CEP55, AHCY, NR3C1, GBP2, GPX2, DPP4, GRIA2, OXTR, ZNF217, ARPC4, KRT6B, NR2F1, CKS2, LAMB1, LDLR, ODC1,
PLAGL1, CD2, ARHGAP29, PPBP, ANXA2, ANXA2P2, OGA, SLC26A2, FSCN1, STK38L, TRBC1, MS4A1, ACTA1, PGAM1, RAD51AP1, TM9SF3, GULP1, RAP2A, COL1A1, RPL10, CYP4F3, CLU, NPAS2, CD9, PECAM1,
SUV39H1, COX15, BANK1, ELF3, HSPA8, CDC20, TSC22D3, SERPINB9, CYB561, ZC2HC1A, SCYL3, HMG20B, SIDT2, CLDN10, GMDS, CCR1, SH3BP4, SECISBP2L, ADK, TFRC, HGF, PEG3, IDH3G, TCF3, DIO2,
MECOM, FNBP1L, ITPR2, RNASET2, COL5A1, SLIT2, SCGB2A2, PDZD2, LXN, TNFRSF11B, LBH, TBX2, ETV5, TNFRSF10B, H2BC8, TRIL, ASPN, KRT6A, NOTCH3, GSTP1, COL7A1, SLC16A3, HSP90B1, CRYL1, IFI16,
ELK3, STC1, GSTM3, IKZF1, NSG1, DACH1, ELOVL1, NR1D2, BBOX1, ABL1, COXFA4L2, SULF1, CPE, IGKC, FCGR1BP, IGFBP6, EFNA1, MYO1D, SFTPA2, MEGF9, MYO1B, TPM2, PRODH, CHST1, RPS5,
ADIPOQ, KRT8, BCLAF1, FCER1A, TBC1D4, ALDH1A1, ZNF395, NKX2-2, PRKACB, PNMA2, NT5E, HOPX, HLA-DQB1, PTGER3, HIP1, LIMCH1, PTTG1, PSME4, AKAP12, ARL4C, P4HTM, S100A6, LCP2, INSR, MFAP5,
STAT1, NRCAM, SFTPB, ATF3, H2AX, CHGB, NLRP2, ABCC1, TRAC, PIP, INSM1, ABCB1, TFF3, GATA6, BMP2, GLUD1, KRT14, SFN, PDGFC, F2RL1, SNAP29, RPS2, MEIS2, MAP2K2, CD53,
BTG3, ACKR3, CORO1C, NPY1R, APLP2, FXYD1, ADGRE5, HSD11B2, LGR5, MTSS1, LRP8, KRT7, MTCL1, CDH1, HLA-DQA1, PTPRN2, SELENOT, ATP5MG, ALDH7A1, SOX4, ANPEP, SERPINA1, CFLAR, ANTKMT, S100A7,
SMPDL3A, SNAPC1, TUBB3, SP140L, SRPRA, CLEC11A, CLC, PLPP3, SLC25A28, THY1, H2AC6, TIMM13, TCF4, PHLDA1, MAP4K4, KCNJ15, FYB1, TRD, PDE4B, NAT1, VCAN, DNAJC9, SOX11, AOX1, RBL2,
CAMK2N1, LYPD1, VAV3, RNASE1, NEAT1, PLK2, POSTN, TNFSF10, ACP3, TXNIP, PLAAT4, TUBB4B, PLEKHF2, IMPDH2, SEMA4D, MGAM, ADA, IMP4, FABP4, DNAJA3, RUFY3, CALD1, SUPV3L1, TAC1, TUFT1,
SDCBP, AKR1B1, NDUFC2, NPTX2, TUBB6, PDGFRL, PHKA1, HAL, ESR1, IL6ST, SNCA, SMC5, KDM3A, MMS19, RAB38, XIST, IGL, FGA, ZFP36L2, DHX9, E2F2, GAL, PDZK1, ALOX5AP, TMEM176B,
C1QB, G0S2, CSGALNACT1, GPRC5B, DNMT3A, CH25H, SCO2, AACS, RAB13, IGHM, KRT5, MET, STUB1, CKLF, PPP1R3C, RAD23B, SIAH2, GPX3, TPD52L1, AKR1C1, SHLD2, HOMER1, CRIP1, NRGN, SNRNP25,
COL15A1, SSR3, F2R, CST3, GPC4, ACSL3, ENDOD1, SPRY1, SLC39A6, FABP7, DKK3, SCNN1A, SQOR, SORL1, LEF1, EGLN3, MGLL, SFRP4, TUBB2A, GNAL, ARFGAP3, NOP53, VAT1, HOXC10, SLC25A15,
GPRC5A, CP, ARAP3, MTUS1, TGFBI, LHPP, MBOAT7, HELLS, OPN3, HMGN4
